Set: LJP006 MCF7 3H-MK-2206-10
Species: Homo sapiens
Database: Enrichr library LINCS L1000 Chem Pert
Set type: genes differentially expressed after treatment with a drug or compound
Resource: https://clue.io/

Up-regulated or higher (46):
- ACKR3 (atypical chemokine receptor 3)
- ARID4B (AT-rich interaction domain 4B)
- ARMCX1 (armadillo repeat containing X-linked 1)
- CASP1 (caspase 1)
- CCL20 (C-C motif chemokine ligand 20)
- CCND2 (cyclin D2)
- CD200 (CD200 molecule)
- CEMIP2 (cell migration inducing hyaluronidase 2)
- CHN1 (chimerin 1)
- CHST15 (carbohydrate sulfotransferase 15)
- CPE (carboxypeptidase E)
- DSP (desmoplakin)
- F3 (coagulation factor III, tissue factor)
- FDFT1 (farnesyl-diphosphate farnesyltransferase 1)
- HBP1 (HMG-box transcription factor 1)
- HDGFL3 (HDGF like 3)
- HMGCR (3-hydroxy-3-methylglutaryl-CoA reductase)
- HMGCS1 (3-hydroxy-3-methylglutaryl-CoA synthase 1)
- IFITM1 (interferon induced transmembrane protein 1)
- IGF1R (insulin like growth factor 1 receptor)
- INSIG1 (insulin induced gene 1)
- KLF6 (KLF transcription factor 6)
- LDLR (low density lipoprotein receptor)
- LEF1 (lymphoid enhancer binding factor 1)
- MAFB (MAF bZIP transcription factor B)
- MEIS2 (Meis homeobox 2)
- MMP9 (matrix metallopeptidase 9)
- MSMO1 (methylsterol monooxygenase 1)
- MT1F (metallothionein 1F)
- NRCAM (neuronal cell adhesion molecule)
- PPFIBP1 (PPFIB scaffold protein 1)
- PTPRK (protein tyrosine phosphatase receptor type K)
- RFX5 (regulatory factor X5)
- RGS5 (regulator of G protein signaling 5)
- S100A14 (S100 calcium binding protein A14)
- SAT1 (spermidine/spermine N1-acetyltransferase 1)
- SCD (stearoyl-CoA desaturase)
- SCG5 (secretogranin V)
- SELENOP (selenoprotein P)
- SOCS2 (suppressor of cytokine signaling 2)
- TIMP3 (TIMP metallopeptidase inhibitor 3)
- TNFSF10 (TNF superfamily member 10)
- TSPAN7 (tetraspanin 7)
- VCAM1 (vascular cell adhesion molecule 1)
- VEGFA (vascular endothelial growth factor A)
- WT1 (WT1 transcription factor)

Down-regulated or lower (29):
- ACTA2 (actin alpha 2, smooth muscle)
- HSD17B2 (hydroxysteroid 17-beta dehydrogenase 2)
- FABP4 (fatty acid binding protein 4)
- CLU (clusterin)
- CHMP6 (charged multivesicular body protein 6)
- IGFBP4 (insulin like growth factor binding protein 4)
- DLK1 (delta like non-canonical Notch ligand 1)
- ID1 (inhibitor of DNA binding 1)
- MYLK (myosin light chain kinase)
- RRS1 (regulator of ribosome synthesis 1)
- ADAM28 (ADAM metallopeptidase domain 28)
- ACTG2 (actin gamma 2, smooth muscle)
- KRT7 (keratin 7)
- ATF5 (activating transcription factor 5)
- GNAI1 (G protein subunit alpha i1)
- LTF (lactotransferrin)
- MYBL1 (MYB proto-oncogene like 1)
- SUV39H1 (SUV39H1 histone lysine methyltransferase)
- POLG2 (DNA polymerase gamma 2, accessory subunit)
- FAM30A (family with sequence similarity 30 member A)
- TUBB6 (tubulin beta 6 class V)
- SEL1L3 (SEL1L family member 3)
- PDGFC (platelet derived growth factor C)
- RUNX3 (RUNX family transcription factor 3)
- CEBPA (CCAAT enhancer binding protein alpha)
- FABP5 (fatty acid binding protein 5)
- MACROH2A2 (macroH2A.2 histone)
- ALCAM (activated leukocyte cell adhesion molecule)
- ITGAE (integrin subunit alpha E)
